Organism: Homo sapiens
Source: Enrichr library LINCS L1000 Chem Pert
Set type: genes differentially expressed after treatment with a drug or compound
Resource: https://clue.io/

Up-regulated or higher (20):
- OLFML2B (olfactomedin like 2B)
- PPP1R14B (protein phosphatase 1 regulatory inhibitor subunit 14B)
- NPEPL1 (aminopeptidase like 1)
- ERG (ETS transcription factor ERG)
- RPL18 (ribosomal protein L18)
- AFF1 (ALF transcription elongation factor 1)
- REEP4 (receptor accessory protein 4)
- NRG1 (neuregulin 1)
- WSB2 (WD repeat and SOCS box containing 2)
- RPA1 (replication protein A1)
- IL17RC (interleukin 17 receptor C)
- NRP1 (neuropilin 1)
- WNT7A (Wnt family member 7A)
- PGAM1 (phosphoglycerate mutase 1)
- PATJ (PATJ crumbs cell polarity complex component)
- RREB1 (ras responsive element binding protein 1)
- ADCK2 (aarF domain containing kinase 2)
- AKAP13 (A-kinase anchoring protein 13)
- CCNC (cyclin C)
- XK (X-linked Kx blood group antigen, Kell and VPS13A binding protein)

Down-regulated or lower (11):
- AMDHD2 (amidohydrolase domain containing 2)
- APPBP2 (amyloid beta precursor protein binding protein 2)
- ATP2C1 (ATPase secretory pathway Ca2+ transporting 1)
- CEP83 (centrosomal protein 83)
- CYP1A1 (cytochrome P450 family 1 subfamily A member 1)
- DAXX (death domain associated protein)
- EGFR (epidermal growth factor receptor)
- HCN2 (hyperpolarization activated cyclic nucleotide gated potassium and sodium channel 2)
- ILK (integrin linked kinase)
- NIPSNAP1 (nipsnap homolog 1)
- ZNF91 (zinc finger protein 91)

Set: CPC012 A375 6H-stk661558-10.0
